bepridil-5674
Homo sapiens, Harmonizome dataset CMAP Signatures of Differentially Expressed Genes for Small Molecules

Set type: small molecule perturbation
Association: gene-small molecule associations by differential expression of gene following small molecule perturbation
Measurement: gene expression by microarray

Increased expression (98):
CSHL1, TENT5C, FOS, RUNX1, GEM, KIR2DS2, GLDC, ELL2, ATF3, RGS5, TNFAIP3, IRF1, FGFR3, SLC7A11, PPP1R15A, PMAIP1, PLEK, OSGIN1, DSCAM, WIZ, NCAM1, CDK2, NR5A2, KLF6, OASL,
IER2, DDIT4, IFIT2, NR4A3, CD163, CXCR4, FOSB, PHLDA1, IRS2, PCDHB12, NFX1, ADM, NR4A2, LIF, TOX3, MAGI2, TP63, CYP4B1, LY96, RNF17, DDIT3, ICAM2, IFIT1, DCAF1, ZZEF1,
IFIT3, NR4A1, CNOT9, CCNA1, KLHL24, DIRAS3, ZNF442, SLC34A2, KLF2, IGKV1D-13, YPEL1, NPY6RP, DNAJB12, ALPG, CELF2, ICAM1, EGR4, LPIN1, JUN, CEP250, HIF3A, INHBE, GAD2, MBL1P, RND1,
NUP50, NOL12, NIPSNAP3B, TBX10, UBXN1, PTCRA, EGR1, VIPR1, HRH1, OAS1, STS, KCNJ5, LOXL3, SOX9, TNFRSF11B, MAFF, ZNF419, PIK3IP1, KCND1, IFNA16, SLC17A7, MT1F, SRCAP

Decreased expression (100):
PHC1, FLCN, PGBD5, PIM2, CYP26A1, FAAP24, CARD8, AFAP1, FOXRED2, ZSCAN26, ALS2CL, ATP8B2, MGC12488, TIMM50, RPRM, MATK, ASTN2, LOC202181, EFHD2, HEATR3, OLFML2A, UBQLN4, ZNF74, DGKE, ACTR3B,
FSTL3, CDK3, ACTL8, PDPR, H2AC14, HIRA, MRPL52, TRAIP, PC, TIMM9, DGAT1, METTL2B, MAP3K6, L2HGDH, AP1S1, TMEM209, SPTLC3, PARP16, GRTP1, LRRC20, SPINK5, PRELID3A, SLC29A3, RNPEPL1, PTPRE,
HPS6, LAIR2, ARRB1, EAF2, MBNL3, SLC12A5, ZNF211, ZNF286A, LRRC37A3, PIP5K1C, ALKBH4, MINDY3, CAPN5, REM1, BCL11B, EDAR, FAM53B, RIN2, WDR76, BAHCC1, PODNL1, SLC25A21, SLC68A1, ADGRG2, RAD54L2,
POM121, RALGPS2, SRPX, LRIG1, ARSB, BPGM, CTDP1, ITGA3, GNL3LP1, RBL1, PPP4R3B, MAGOH2P, STIM1, ZNF226, EHHADH, C9orf40, CHST12, PLD3, SUPT5H, ZNF16, CASS4, KYAT1, MRNIP, GUSBP3, ZNF10
